Organism: Homo sapiens
Source: Enrichr library L1000 Kinase and GPCR Perturbations
Set type: genes differentially expressed after knockdown, knockout, mutation or overexpression of the named gene
Resource: https://clue.io/

Up-regulated or higher (300):
PURG, HBBP1, IGH, DMP1, IFNA2, CATR1, LOC100294145, TMED7, ZNF467, AOC4P, SIGLEC8, RBM12, RND2, ZNF362, HS3ST1, CHRNB3, RAD51B, KLF17P1, CHST8, CEP72, CCDC121, VAC14, SLIT1, CALD1, DNMT1,
HNRNPAB, PRSS23, IBSP, C5AR2, TEX13B, RBBP9, KIDINS220, F11, E2F6, IGSF9B, PRKAG2, GFOD1, PDC, KCNJ13, INTS15, PARVA, MEF2A, EPOR, FAM13C, GRM1, FCGR1A, SSX7, TUBA8, GRM8, ARL15,
GALR1, DKFZP434C153, XYLB, FASTKD2, TSC2, TRPM1, LOC100287590, PACS1, MINDY2, LSS, ZFYVE21, DGKE, LOC1720, ZNF81, PTPRU, CELSR1, RPS14, TBKBP1, ADISSP, SPTLC2, OGA, SAP30L, AMELX, ITSN1, ZNF835,
TIMELESS, NAG18, PCDH11X, TAS2R4, ARHGAP33, SAMD4A, MYBBP1A, AFG2B, SMAD4, RAD21L1, DCLK2, FRMD4B, CSF1R, SPIDR, EDDM3A, NDUFAF5, PRKAA2, CCS, PDE12, CNTNAP3B, CNGB1, PHC3, MOK, RPUSD2, TRAM2,
SNTB2, NF2, VEGFB, S1PR2, ZNF471, IFNA1, LOC57399, FUT9, MAL, TLR8, TBR1, ASMT, PDGFB, VPS41, ZNF355P, DALRD3, CAPN10, ADARB1, PKM, SPATA2L, PRP4K, MOGAT2, OSGIN2, ACOXL, ATXN2L,
NRDE2, OR3A2, TRMT44, GRM7, POLR2J4, SKIL, WHRN, KCND1, PWP2, NF1, ADRA1A, FLJ21369, ZFP2, NFAT5, ZNF234, PPP4R4, SERPINA10, NUP214, EPB41L4A, CAMKMT, DNAJC4, NINL, PDIA5, ZMYM4, PROC,
MAFB, TXNRD2, NPHP1, HCG4, NFATC2IP, H6PD, RPL39, NCOA2, MYCT1, TLL1, RAVER2, KIAA1549L, BMP3, WDR5B, KIF24, PCDH1, RARB, THAP9, PCBD1, PCDHGA11, TNFRSF4, FAT1, CERNA1, ZNF780B, GRIA4,
COL7A1, FKRP, ATPAF2, POFUT2, FBXW10B, PCDH11Y, MEF2D, CEP135, RTEL1, SCN7A, ADGRV1, RIPPLY3, TRGV5, MCM3AP, MIR600HG, COBLL1, APC, CDC14B, OSBPL7, ZNF821, GPX5, ZFP36L1, GOLGA6A, POGZ, ART4,
DNAJC15, MERTK, ASH1L, DHODH, SNX29P2, MLXIP, YIF1B, ADAM22, TMOD2, MYO7B, KRT8, ADCY10, IL10, RARS2, CYP3A43, ZNF674, SLC7A11, RGS12, MAP2K5, AGBL3, PECR, GLRA3, POU2F2, GRIK1, TMEM212,
TMEM151B, LINC00474, RASGRF1, RFXAP, HEXA-AS1, RBM5, GPC1, SLC2A4, FOXD3, FAM186A, SARDH, PAQR5, FAM135A, IP6K1, SYT5, PRKCH, RHBDF1, SETD2, WNT8B, DENND6B, CYP2A13, PLA2G5, MRPS11, CPLX2, MED25,
ZNF440, HIVEP1, GPR45, HBP1, PDPR, IQCK, FBRS, TBX1, DNAJC28, CADPS, DLG4, GPR162, DOCK9, CLCN6, PAPOLG, SLC23A2, TMCO6, TRPC7, SPINT3, CFAP43, ERF, FAM90A1, PKNOX1, QSER1, HDLBP,
KRT36, POLR3F, PLA2R1, ETV3, KRTAP4-7, PRO2012, LTB4R2, KNL1, TNNT2, OR2F2, ZNF221, HCRT, FSCN2, PLSCR3, FAM86C1P, RASAL2, ULBP1, SMIM2, IGKV1D-8, FGF12, KIF25-AS1, RREB1, TRMT9B, GRTP1, ZSCAN2

Down-regulated or lower (300):
RPL7A, PRDM16, PRPS1L1, OR7C2, ASMTL-AS1, NME8, SIGLEC5, ZNF576, GJD2, COX10, TNPO2, FOXRED2, TIMM50, KMT2D, IL36A, CDK20, MTNR1B, SLC5A5, LZTS1, MRPS16, HAND2, GPR107, KRTAP5-9, ADAMTS13, TRIM46,
PCDHGA1, HDAC11, ADAM29, LYST, GUCA1B, SMG6, DNAH17, PIWIL2, TRAFD1, PDE6A, GUCY1B2, CCDC40, MPP3, OR7E19P, ODAD2, PAPPA2, PCDHGA9, PRY, GSTT4, PLEKHA2, SIRT5, DKFZP434A062, P2RX6, CRYGA, LENEP,
CDH4, RPS20, KIR2DL1, SPMAP2, CCZ1, EMC1, NPFFR1, RARG, AGRP, RC3H2, MPIG6B, EGR4, TRMT1L, CNTFR, APEX2, KCNC3, UBQLN3, FSTL4, ZNRF4, DRP2, DNM1L, DHX58, DYRK1B, RPS16, VWA7,
PHF7, ADAM20, CEACAM3, CPNE6, PRDM5, CST8, OPRL1, GRM4, VPS26C, DDX4, GPR3, FOXN1, PCDHB13, ZCWPW1, KRT84, TEX28, KCNQ1DN, SOCS7, H3C1, CMKLR2, CPLANE2, DAPP1, EDA, CDX4, DRD2,
GPR173, PRM1, HTR7P1, GSG1, C22orf46P, CDC14A, HYDIN, AMELY, RBMXL2, ATP12A, GATA2, CCDC30, CSF2, RRN3, PSG11, PPP1R2C, CATSPERG, STK38, KRT32, NOCT, PSORS1C1, ZP2, IL5RA, PGK2, RPS18,
CYLC1, ACRV1, EXT1, BTN2A3P, VPS45, BTRC, CACNA1F, LOC145678, GATB, ADAM18, NPY6RP, GTPBP1, KSR1, ACSBG2, LLPH, ZNF614, XRCC4, OR10C1, TRMO, ESPN, GMEB1, ANKRD7, NDST2, MICU1, DRC4,
MIF, DDO, TRPC2, AGL, MYL10, ZNF839, HOXD9, GLP1R, ERICH1, GABRQ, CACNB1, CCIN, GABRR2, FAM224A, ADAMTSL4, GNL3LP1, SCAND2P, SLC22A14, NT5M, DRICH1, CLUL1, PLSCR2, SUGP2, CHRM4, TUBG1,
ABRAXAS2, SLC25A31, MPP2, TAS2R14, RHO, MELTF, KIF25, ANGPT4, LILRA5, ODF1, KCNK7, SLC6A5, GGTLC2, GCGR, MGAT5, ZNF410, LOC100506571, CEP104, ZKSCAN3, EDA2R, RSPH6A, OR7A17, BRF2, RPL13A, PPCDC,
CHIA, CRYBB2, BDKRB1, SYT2, OR2H1, GFRA3, KLHL22, NACA2, GRIP1, TLX1, GRIP2, TBL1Y, SSTR4, EDRF1, RXFP3, RPGRIP1, LOC100131510, FBXL18, HLA-DOA, UPF1, NVL, RPS28, AMHR2, SERPINB10, DYNC1LI2,
PRKCG, HSF4, NAV3, CATSPERZ, PCDHA2, OXT, MAU2, CHRNA4, LYPLA2P1, GOLIM4, GPATCH4, RNF8, BRD7P3, HES2, DRAP1, GLRX3, SEC24C, KCNJ5, TUB, PDE6G, PDZD7, TSPY1, TOP3A, CFAP74, NSD3,
TIAL1, KCNQ3, SCNN1D, COQ7, LLGL1, GOLT1B, C9orf40, RAB35, PRRX2, NABP1, ATXN8OS, KCNA4, CRTC1, EVI5, H3C3, BFSP1, KRT33B, RAD17, POM121L2, PDE1C, GPR31, ADAM5, OTOF, DGCR5, COL13A1,
TSSK2, KCNA2, ZBTB7B, NGF, LOC100129648, RPS6, FSCN3, CYLD, UCP1, FGF23, MAP3K10, KRT38, TFAP4, ITFG1, QPCTL, CDKN2A-AS1, PRPH2, GJC2, PTPN6, DNAJB12, EXOSC2, CACNG5, PAX7, PADI1, MKRN3

Set: RARA knockdown 96h HCC515
